Gene list: POLR1C
Organism: Homo sapiens
Source: Harmonizome dataset LINCS L1000 CMAP CRISPR Knockout Consensus Signatures
Set type: gene perturbation
Association: gene-gene associations by differential expression of gene A following perturbation of gene B
Measurement: gene expression by L1000 assay
polymerase (RNA) I polypeptide C, 30kDa. The protein encoded by this gene is a subunit of both RNA polymerase I and RNA polymerase III complexes. The encoded protein is part of the Pol core element. Defects in this gene have been associated with Treacher Collins syndrome (TCS). [provided by RefSeq, Mar 2011] (NCBI Entrez Gene Database, 9533)
Link: https://ncbi.nlm.nih.gov/gene/9533

Increased expression (250):
TFPI2, AMIGO2, MYBPC1, ISG15, SLC7A5, ZMYM2, S100P, MS4A1, CXCR4, TMEM100, ACTA1, RELB, KLHL41, FABP4, TCIM, PLAAT3, CKM, MYL1, MBOAT7, JAG1, ZBTB35, MMP7, BASP1, TTN, LXN,
CA12, CRYAB, MX1, TGFA, GNG11, BHLHE41, GDF15, PDE4D, TNNC2, CRIP1, SLN, CCL5, LGALS3, ABCA1, NKG7, LDB3, GALNT7, SORL1, IFI27, MYL2, MYH2, ADIRF, NIBAN1, SLC30A1, ACTC1,
UFM1, SLC38A1, TESC, RUNX3, FNDC3B, SEC62, MYOT, ATP1A2, PLN, ZBED2, GOLGA8H, ENO3, TNNC1, ATP2B1, TNFRSF10B, SPOCK1, SLC7A1, CYP24A1, PFKFB3, STK39, MPO, RIOK3, MGLL, GZMH, SLC75A1,
FOXO1, TRAF5, SRC, PMEPA1, BCL3, IFIT1, SLC2A5, LAT2, ARNT2, NID2, EREG, NT5C2, EGR1, ZNF160, CSRP3, CXCL5, ITGA3, CTBP2, HERC6, HSPB8, RCAN1, DES, ACTG2, CTSW, RGS13,
PDK4, ABCC3, CPM, SYNE1, ZNF395, MB, LY75, GOLGA8A, TRIM8, CACNA1A, CEP57, DDIT3, RPP38, TRIB3, COL4A6, THSD7A, BIRC3, KRT23, PHLDA1, AGRN, CST7, SORBS1, WIPF1, CD8A, PDE10A,
GNLY, STAT1, ADAM8, TNNI2, CAPN6, VEGFA, PTP4A2, TNNI1, PKD1P1, PLAAT4, S100A11, SPATA20, NAA16, CRYBG1, FBN2, SFRP1, BCAS1, DCLRE1C, COL4A5, ARID4B, MKNK2, RFNG, SLC4A4, RBKS, KCNJ16,
TSPOAP1, PROM1, IFI6, MT1X, PYCARD, TENT5C, ELAPOR1, SMPX, WIF1, CCL4, APOD, PAN2, HOMER3, PFKP, KLK10, IFI44L, TSPYL5, SH3BGRL, SLC27A3, MYL11, JMJD1C, CDH6, CD9, IDS, SPINT2,
SERINC5, HGF, TRIO, JCHAIN, DENND3, ABAT, PAX5, MRPL57, LRRFIP1, ENTPD3, APOLD1, RGS1, GZMA, NPAS2, KLK6, FBXW12, USP12P1, PSCA, EP300, RAB33A, CSRP1, TARP, NPIPA1, MAOA, AKAP8,
DNAJB6, CD63, TAF2, BTG2, OPTN, NOTCH2NLA, FHL1, CYP2B6, PLEKHA5, LITAF, VDAC1, RSAD2, SSH3, PSPC1, DIP2C, RASGRP3, GSDME, SLC2A1, TNS3, PPM1B, TKTL1, CDK17, L1CAM, ACTN2, TRIM22,
KLK11, ELF4, OAS1, ALOX5, PPP1R16B, TGFBR3, NUP58, RUFY2, RARRES1, TLK2, PDE8B, PRF1, PCTP, TAF1D, SSPN, IRAG2, THBS4, FKBP11, CXCL13, POU2AF1, PDIA4, ERBIN, MYOZ2, PPP1R1A, PKD2

Decreased expression (248):
SELENOP, CHI3L1, CPVL, POLR1C, MCUR1, DSP, SFTPA2, SDC2, FGG, GSTA4, MAFB, GTF2H4, SFTPB, LCN2, IMPA2, TUBB2A, CSNK2B, S100A9, ITGBL1, C4BPA, CFI, GPC3, SPTSSA, SFTPC, ATP1A1,
LYRM4, OXA1L, MRPS18B, RANBP9, EHHADH, IGFBP2, CCNA2, SERPINF1, KCTD12, FKBP5, EMP2, GLO1, NELFE, S100A8, NQO2, LOX, DAXX, NEU1, TTR, PFDN6, AKR1B10, LSM2, ZSCAN31, NFYA, PRDX2,
KLHDC3, LTF, GJA1, AMBP, MRPL12, PSRC1, CD93, MOXD1, TAGLN2, MAPK14, LMNB1, BLTP2, PFKL, C1R, APOB, SFTPD, RARRES2, CFB, NREP, TAF9B, BYSL, MED20, MMP12, MTCH1, MSMO1,
THY1, MCL1, ALB, SPON1, APOC3, HMGCS1, GMNN, LPAR6, ANXA6, BTG3, NUDT3, MEA1, GSTA1, ELN, CD99, PODXL, HMGA1, LY96, EDN1, BAG6, SMAGP, RHOB, RNASE1, COLEC12, CASP3,
ENSA, PERP, PSMB8, GSTZ1, NDUFB6, DNTT, ACOT13, C4BPB, SERPIND1, FABP1, TMT1A, SERPINA1, PRRC2A, ITGA6, FDPS, RHOA, BIRC5, TMSB15A, NHS, SPINK5, RNASE6, CPB2, TMEM259, SPRED2, DNM1L,
SLC25A6, SLIT2, KIF20A, PEG3, EIF3K, H1-10, RRM2, PEA15, EXT1, INSIG1, ECI2, IFI30, HDHD3, VARS1, SORT1, PPA1, FLOT1, VSNL1, CDC42, HSD17B8, C14orf132, CUTA, MRPS18A, HP, NUSAP1,
RHOC, UGCG, IDH3A, FGFR4, KIFC1, GAS6, FGFR3, CAPZB, APOA2, ID4, PRMT2, TM4SF1, GOLT1B, TBXA2R, TIMM9, HAUS4, RAB4A, APOH, DNPH1, FAR2, MED28, GLUL, SORD, GRPEL1, SCGB2A1,
PQBP1, APOA1, PSMD6, DLAT, ORM1, ITGB2, TUBB4B, WDR46, GAS2, FOLR1, EHMT2, RPS6KA3, NRN1, SERPINB5, CALD1, GSTM3, SPP1, GNAO1, ASGR2, C5AR1, SHISAL1, E2F2, NEFM, ZW10, ACOX2,
DCN, DMBT1, LGALSL, AGPAT1, SCARB2, DCTN3, DDAH2, CLU, CD14, HPR, PTTG1IP, UQCRC1, HMGCR, PIP5K1A, SUMO3, SSR1, ANXA2, FGB, CLTA, UBAP2L, CCDC85B, ADH5, HNRNPC, ST6GAL1, VIL1,
EFNA4, DHX30, TNC, TACSTD2, CEP15, PRPF4, DENND2B, DHCR24, THBS2, EEF1E1, MSRB1, CARHSP1, U2AF1, CADPS2, TUBB3, AKAP7, BAG1, C3orf52, LAPTM4B, MS4A4A, AHSG, MRPL19, TRIM27
